Set: RFWD2 Lung Knockout GSE80707
Species: Mus musculus
Database: Enrichr library RNA-Seq Disease Gene and Drug Signatures from GEO
Study: GSE80707
Set type: genes differentially expressed between conditions of a GEO RNA-seq study
Resource: http://www.ncbi.nlm.nih.gov/geo/

Up-regulated or higher (497):
Abhd2, Acly, Aco1, Acot7, Acsl3, Acsl4, Actg1, Actn4, Actr3, Adam10, Adam12, Adam9, Adamts1, Adamts10, Adamts9, Adcy6, Adora1, ADSS, Afap1l1, Afp, Agrn, Ahcy, Ak1, Ak4, Aldh2,
Aldoa, Amph, Anxa1, Anxa2, Anxa3, Anxa4, Anxa5, Apoc1, Apoe, App, Arap3, Arhgap20, Arhgef1, Arhgef2, Arl5a, Arl5b, Arpc1b, Arpc5, Arrdc1, Asb4, Asns, Atf5, Atic, Atox1, Atp11a,
Atp1a1, Atp2c1, Avpi1, B2m, B4galt6, Bcam, Bcl2l1, Bex1, Bex4, Bmp4, Bnip3, Bnip3l, Bok, Bpnt2, Bspry, Bzw1, C1galt1, C1qtnf7, Ca4, Calcrl, Calm1, Calm2, Capn6, Casd1, Cat,
Ccnt2, Cd177, Cd36, Cd44, Cd59a, Cd9, Cdc42se1, Cdh16, Cdk2ap2, Cebpa, Cfi, Chpf, Chrnb1, Cited2, Clcn5, Cldn3, Cldn4, Cldn7, Clic1, Clic6, Clint1, Clk1, Cltc, Clu, Cmah,
Cmas, Cmtm4, Cmtm6, Cndp2, Col14a1, Col15a1, Col18a1, Copa, Cotl1, Cox4i2, Cpm, Creb3l2, Crip2, Cst3, Cstb, Ctbp2, Ctnna1, Ctnnd1, Ctsc, Ctsl, Cttn, Cubn, Cul7, Cxcl15, Cystm1,
Nopchap1, Daam2, Dazap2, Dcn, Ddah1, Ddx3y, Dennd5a, Dgkk, Dhrs7, Dlk1, Dock6, Dpp4, Dram1, Dsg2, Dusp6, Eef1a1, Eef1b2, Eef2, Eeig2, Eif1a, Eif2s3y, Eif4a1, Eif4a2, Eif4b, Elf5,
Emb, Eml2, Eng, Eno1, Eno1b, Enpp1, Epb41l2, Epcam, Epha2, Epha3, Erbb3, Errfi1, Esam, Ets2, Etv4, Ezr, F2r, Fabp5, Fam111a, Fbp1, Fbp2, Fgf10, Fgfr2, Flnb, Foxp2,
Fpgs, Fth1, Furin, Fzd7, Galnt1, Galnt2, Gapdh, Gata5, Gata6, Gfpt1, Ghr, Gja1, Glud1, Gm10275, Atp6-ps, Gm13394, Gm15459, Gm15500, GM20388, GM20425, Gm28661, Gm4735, Ppp1ccb, Rps7-ps3, Gm7336,
Gm9794, Gnai2, Gnai3, Gng12, Gnptab, Golm1, Got2, Gpbp1, Gprc5a, Gpx1, Grb7, Greb1, Habp2, Hdc, Hif3a, Hk2, Hmbox1, Hmga1, Hmga2, Hsp90aa1, Hsp90ab1, Hspa8, Hspa9, Hspd1, Id1,
Id2, Id3, Idh1, Inppl1, Ints6l, Ipo7, Iqgap1, Itm2a, Itm2c, Itpr3, Ivns1abp, Jup, Kcnk2, Kdm5d, Kif11, Kirrel1, Krt18, Krt23, Krt8, Lad1, Lamc2, Lamp2, Lamp3, Lasp1, Lbr,
Lcp1, Ldha, Lifr, Lmo7, Loxl2, Lpcat1, Lrrc8c, Ly6e, Mad2l1, Map2, Map3k1, Map4k3, Mapk1ip1l, Mboat1, Meox1, Met, Mgp, Mgst1, Mia2, Mpzl1, Msn, mt-Co1, mt-Co2, mt-Cytb, mt-Nd2,
mt-Nd4, mt-Nd4l, mt-Nd5, Mtpn, Mybbp1a, Myh6, Myh9, Myl7, Myo18a, Myof, Nap1l1, Napsa, Nav1, Ncstn, Nectin2, Nedd4, Nes, Nfe2l2, Nherf1, Nkx2-1, Noct, Nol4l, Notch2, Npc2, Npm1,
Npr3, Nrp1, Nucleolin, Oat, Ocln, Ogt, P4ha1, Pabpc1, Pacsin2, Paics, Pak2, Pck2, Pdcd6ip, Pdgfra, Pdgfrb, Pdia3, Pear1, Peg10, Peg3, Pex19, Pfkl, Pfn1, Pgam1, Pgd, Pgk1,
Pgm2, Phlda1, Phldb2, Gpi1, Pkm, Pla2g7, Plagl1, Plin3, Plp2, Plxna4, Pon2, Ppp1ca, Ppp1r3c, Prdx1, Prkar1a, Prss35, Ptbp3, Ptgr3, Pthlh, Ptn, Ptp4a2, Ptpn6, Ptprg, Ptprm, Pygl,
Rab11a, Rab3gap1, Rack1, Rap1b, Rap2c, Rassf3, Rbp4, Rcsd1, Rock2, Rpl10, Rpl10a, Rpl11, Rpl13, Rpl13a, Rpl15-ps3, Rpl17, Rpl18a, Rpl23, Rpl23a, Rpl3-ps1, Rpl30-ps9, Rpl36a, Rpl4, Rpl6, Rplp0,
Rps16-ps2, Rps17, Rps18, Rps2, Rps23, Rps27, Rps28, Rps3, Rps3a1, Rps4x, Rps5, Rps6-ps4, Rps6ka3, Rps6ka4, Rps9, Rpsa, Rsrp1, Rtn3, S100a10, Scpep1, Sdc1, Sdc2, Sdcbp, Sel1l, Selenop,
Sema3a, Sema3c, Serpinf1, Sfr1, Sftpb, Sgms1, Sh3bgrl2, Sh3d19, Sh3rf1, Shc1, Slc12a2, Slc16a1, Slc16a3, Slc25a24, Slc25a37, Slc2a1, Slc2a3, Slc34a2, Slc38a2, Slc38a6, Slc39a8, Slc40a1, Slc66a2, Slitrk6, Slk,
Smurf1, Sned1, Snx2, Soat1, Sod1, Sox11, Sox13, Sox9, Spin2c, Spint2, Spred1, Sptan1, Sptbn1, St14, St3gal1, St6galnac3, Stard10, Stk26, Stk39, Stt3b, Stxbp2, Sub1, Svep1, Taok3, Tecpr1,
Tfrc, Tgfbr1, Tgfbr2, Tgoln1, Tinagl1, Tjp1, Tle5, Tmbim6, Tmem100, Tmem164, Tmem59, Tmod3, Tmsb4x, Tnfrsf1a, Tnks2, Tpd52, Tpi1, Tpm3, Tpt1-ps3, Traf4, Trf, Trib1, Trim25, Tshz1, Tspan7,
Tspan8, Tuba4a, Tubb2a, Tubb6, Tusc3, Txnip, Ube2h, Ube4b, Ugp2, Uhrf2, Unc5b, Usp10, Usp9x, Vasp, Vgll4, Vim, Vmp1, Wfdc2, Ywhaq, Zfand6, Zfp395, Zwint

Down-regulated or lower (499):
Selenoh, Aars1, Acta2, Actb, Actc1, Actg2, Adamts7, Adgra2, Adh1, Adh5, Ajuba, Akr1b1, Akt1, Aldh1a2, Aldh1a7, Anapc5, Anp32b, Anp32e, Anxa6, Aplnr, Arap1, Arf1, Arf5, Arglu1, Arhgdia,
Atf4, Atp5f1a, Atp5mc3, Atxn7l3b, Bex3, Bgn, Blmh, Bmp1, Bmp5, Btf3, Btg1, Btg2, Cald1, Calm3, Calr, Capzb, Cav1, Cavin1, Cckar, Ccnd1, Ccnd2, Ccne1, Cct7, Cd24a, Cd34,
Cd63, Cdc37, Cdh11, Cdk2ap1, Cdk4, Cdkn1c, Cdv3, Celsr1, Cfl1, Chchd2, Chd3, Chtop, Ckb, Cldn18, Clstn1, Cnn1, Cnn2, Cnn3, Col13a1, Col1a1, Col1a2, Col26a1, Col27a1, Col2a1, Col3a1,
Col4a1, Col4a2, Col5a2, Col6a1, Col6a2, Col6a3, Colec12, Cop1, Copb2, Coro1c, Cplx2, Crlf1, Csde1, Csnk1d, Csrp1, Ctdsp2, Ctnnb1, Ctps1, Cym, D430019H16Rik, Prag1, Dbn1, Dchs1, Dctn2, Ddost,
Ddx17, Ddx39b, Ddx3x, Dek, Dgcr2, Dhcr24, Dpysl3, Dstn, Dynll2, Edn3, Eef1d, Eef1g, Egfl7, Eif2s3x, Eif3b, Eif3d, Eif3f, Eif3h, Eif4a3, Eif4g1, Eif4h, Eif5a, Eln, Elob, Emilin1,
Emilin3, Entpd3, Ephb3, Erh, Etv5, Ewsr1, Fam168b, Fam174b, Fblim1, Fbln1, Fbn1, Fbn2, Fgfr3, Fhod1, Fkbp9, Flna, Fmod, Foxf1, Frem1, Frem2, Fscn1, Ftl1, Fubp1, Fus, Fzd2,
Galk1, Gli1, Erhrt-ps, Gm10182, Kpna2rt, Rps18-ps6, Uba52rt, Gm12191, Gm12918, Gm15387, Gm29216, Ahcyl, Gm5641, Gm6206, Gm8113, Gm8355, Gm9843, Gnas, Gnb2, Gpc1, Gpc3, Gps1, Grb10, Gtf2i, Gucy1a1,
Gyg1, H1f0, H2az1, H3f3a, H3f3b, Hadh, Hba-a1, Hba-a2, Hbb-bs, Hbb-bt, Hbb-y, Hhip, Hmga1b, Hmgb1, Hmgb2, Hmgb3, Hmgn1, Hmgn2, Hnrnpa0, Hnrnpa1, Hnrnpa2b1, Hnrnpa3, Hnrnpab, Hnrnpc, Hnrnpd,
Hnrnpdl, Hnrnpf, Hnrnph1, Hnrnpk, Hnrnpl, Hnrnpm, Hnrnpr, Hnrnpu, Hoxa5, Hspa5, Hyou1, Idh2, Igf1, Igf2, Igfbp2, Igfbp5, Iigp1, Ipo5, Irx1, Irx2, Irx3, Islr, Isoc1, Isyna1, Itga5,
Itga9, Jun, Jund, Kdm5c, Kpnb1, Lama5, Lamb1, Lamc1, Lars2, Lbh, Ldhb, Lgi3, Lgr6, Lmnb1, Lox, Lrrc59, Lsp1, Ltbp4, Macroh2a1, Macroh2a2, Maged1, Maged2, Map2k2, Map4, Mapk14,
Mapkapk2, Marcks, Marcksl1, Matn4, Maz, Mbd3, Mbtps1, Mcm2, Mcm5, Mcm7, Mcrip1, Mdk, Mecom, Mest, Mfap2, Mfap4, Mgll, Micu1, Mims2, Mki67, Mlf2, Mllt1, Morf4l1, Mprip, Mrfap1,
mt-Atp6, mt-Nd6, Mtch1, Mxd4, Myh10, Myh11, Myl6, Myl9, Mylk, Myo6, Nacc1, Nasp, Ncapd2, Ndnf, Nedd9, Nelfcd, Neo1, Nexn, Nfib, Nisch, Nnat, Nop56, Nptn, Nrep, Nt5dc2,
Ntn1, Nucks1, Oaz1, Odc1, Ogfr, Olfml3, Pabpn1, Pcbp1, Pcbp2, Pcbp4, Pcdhga8, Pcna, Pcolce, Pde5a, Pdia4, Pdia6, Pdlim7, Pebp1, Pfn2, Pik3r3, Pkdcc, Pkp4, Pls3, Pltp, Plxnd1,
Pmp22, Polr2m, Ppia, Ppm1g, Ppp1cc, Ppp1r3b, Prdx2, Prom1, Prpf19, Prpsap1, Prrc2a, Prxl2a, Psmb3, Psmc1, Psmc3, Psmd13, Psmd2, Psmd3, Ptbp1, Ptch1, Ptgfrn, Pth1r, Ptk7, Ptma, Ptms,
Ptov1, Ptp4a1, Ptprf, Ptprs, Puf60, Pxdn, Pygb, Rab15, Raf1, Raly, Ran, Ranbp1, Rangap1, Rasl11b, Rbbp4, Rbfox2, Rbm3, Rbmxl1, Rbp1, Rcc2, Rcn3, Rflnb, Rhob, Rnf10, Rnf187,
RP23-179K7, Rpl10-ps3, Rpl10a-ps1, Rpl27-ps3, Rpl31-ps8, Rpl35a, Rpl41, Rpl7a, Rpl8, Rplp1, Rpn1, Rpn2, Rps12-ps3, Rps13, Rps15, Rps19, Rps2-ps10, Rps27rt, Rps29, Rps6, Rps7, Rps8, Rtcb, S1pr3, Sae1,
Sbk1, Scarf2, Scd2, Sdhb, Sec13, Sec14l1, Sec31a, Serbp1, Serpine2, Serpinh1, Set, Sf3b2, Sfpq, Sh3bgrl, Skp1, Slc38a5, Slc39a7, Smad5, Smarca4, Smarce1, Smo, Smoc2, Sms, Smtnl2, Snrnp70,
Snrpb, Snrpd2, Sox12, Sox4, Sparcl1, Spcs2, Srf, Srsf1, Srsf2, Srsf3, Srsf5, Srsf6, Ssrp1, Stbd1, Stmn1, Stub1, Sumo2, Sumo3, Svil, Synpo2, Tab2, Tagln, Tagln2, Taldo1, Tardbp,
Tbc1d24, Tbx2, Tceal9, Tcf12, Tcf21, Tcf3, Tead2, Tgfb1i1, Tgfb2, Tgfb3, Tgfbi, Tgm2, Thbs1, Tmed9, Tmem132a, Tmem132c, Tmpo, Tnfrsf19, Tns1, Tns3, Tpm1, Tpm2, Tpm4, Tpt1, Tra2b,
Tril, Trim28, Tsc22d1, Tspan3, Tspan9, Ttyh3, Tuba1a, Tuba1b, Tubb5, Tyro3, U2af1, U2af2, Uba1, Ubb, Ubc, Ubtf, Usp46, Usp5, Vcp, Wdr6, Wnt7b, Ykt6, Ywhae, Zfp36l1
